# CPC006 A375 6H-forskolin-10.0

Organism: Homo sapiens
Source: Enrichr library LINCS L1000 Chem Pert
Set type: genes differentially expressed after treatment with a drug or compound
Resource: https://clue.io/

Up-regulated or higher (10):
- APPBP2 (amyloid beta precursor protein binding protein 2)
- IPO9 (importin 9)
- LOC100505650
- MARS1 (methionyl-tRNA synthetase 1)
- GGCX (gamma-glutamyl carboxylase)
- NRG1 (neuregulin 1)
- CD7 (CD7 molecule)
- ADAM17 (ADAM metallopeptidase domain 17)
- MBTPS1 (membrane bound transcription factor peptidase, site 1)
- ADRA1A (adrenoceptor alpha 1A)

Down-regulated or lower (2):
DDR1, HCN2
